Organism: Homo sapiens
Source: Harmonizome dataset Tahoe Therapeutics Tahoe 100M Perturbation Atlas
Set type: drug perturbation
Association: gene-drug perturbation associations by differential expression of gene following drug perturbation
Measurement: gene expression by RNA-seq

Increased expression (100):
DDX1, RPL23, PRRC2C, DSCAM, RPS19, CSDE1, HSP90AB1, RPL17-C18orf32, TLE4, RPS3, MT2A, HSP90AA1, TPR, RPL26, RAD51B, NPM1, PTMA, ZSWIM6, RPL19, TPI1, TEAD1, MBD5, HNRNPC, EEF2, TOP2A,
KLF7, GBE1, RPL34, RACK1, RPL18, LDHB, EEF1G, RPTOR, RPL37, GAPDH, AKAP12, EIF1, TMTC2, RPL4, AKAP9, PTPN13, DIAPH1, RPL36, OGA, PFKFB4, DYNC1H1, EGR1, HNRNPA2B1, S100A9, CDK6,
AFF4, HILPDA, IFI6, ARHGAP26, PPFIA1, RPL3, MAP1B, HUWE1, CD55, HIF1A, HNRNPUL1, DDX39B, SEM1, GOLGA4, TMCO1, LRRFIP2, RPS17, CSNK1A1, AFMID, TCF7L2, PDE4D, EYA1, FOS, ZNF292, RGS4,
ASH1L, ZNF148, KIF5B, UBR1, ARIH1, FOXP1, SRP54, FNBP1, TBC1D5, TAF1D, RPL30, FN1, HLA-A, ZNF644, IFI16, ARRDC3, ANTXR1, STK38L, NUCKS1, DYM, CENPE, RPL7L1, RHOB, FTL, RPL27

Decreased expression (100):
- LSAMP (limbic system associated membrane protein)
- NALF1 (NALCN channel auxiliary factor 1)
- FMN1 (formin 1)
- IGFBP3 (insulin like growth factor binding protein 3)
- IGF2 (insulin like growth factor 2)
- BICD1 (BICD cargo adaptor 1)
- ACTG1 (actin gamma 1)
- LRFN5 (leucine rich repeat and fibronectin type III domain containing 5)
- ZBTB20 (zinc finger and BTB domain containing 20)
- GULP1 (GULP PTB domain containing engulfment adaptor 1)
- CHD9 (chromodomain helicase DNA binding protein 9)
- THSD4 (thrombospondin type 1 domain containing 4)
- PRKCA (protein kinase C alpha)
- FRMD4A (FERM domain containing 4A)
- COL1A1 (collagen type I alpha 1 chain)
- EXT1 (exostosin glycosyltransferase 1)
- COL3A1 (collagen type III alpha 1 chain)
- JMJD1C (jumonji domain containing 1C)
- KLHL13 (kelch like family member 13)
- RABGEF1 (RAB guanine nucleotide exchange factor 1)
- VIM (vimentin)
- PTPRK (protein tyrosine phosphatase receptor type K)
- RBMS3 (RNA binding motif single stranded interacting protein 3)
- PACS1 (phosphofurin acidic cluster sorting protein 1)
- CEMIP (cell migration inducing hyaluronidase 1)
- VDAC1 (voltage dependent anion channel 1)
- BMPR2 (bone morphogenetic protein receptor type 2)
- NPAS2 (neuronal PAS domain protein 2)
- HSP90B1 (heat shock protein 90 beta family member 1)
- TRIO (trio Rho guanine nucleotide exchange factor)
- ZFAND3 (zinc finger AN1-type containing 3)
- TPT1 (tumor protein, translationally-controlled 1)
- KHDRBS1 (KH RNA binding domain containing, signal transduction associated 1)
- NF1 (neurofibromin 1)
- DNM3 (dynamin 3)
- CUX1 (cut like homeobox 1)
- FNDC3A (fibronectin type III domain containing 3A)
- DTNA (dystrobrevin alpha)
- PKM (pyruvate kinase M1/2)
- N4BP2L2 (NEDD4 binding protein 2 like 2)
- SYT1 (synaptotagmin 1)
- AKT3 (AKT serine/threonine kinase 3)
- CANX (calnexin)
- ADGRB3 (adhesion G protein-coupled receptor B3)
- FRMD5 (FERM domain containing 5)
- SMURF2 (SMAD specific E3 ubiquitin protein ligase 2)
- IL1RAPL1 (interleukin 1 receptor accessory protein like 1)
- EIF4G3 (eukaryotic translation initiation factor 4 gamma 3)
- FLT1 (fms related receptor tyrosine kinase 1)
- MAML2 (mastermind like transcriptional coactivator 2)
- CNOT2 (CCR4-NOT transcription complex subunit 2)
- SLC39A11 (solute carrier family 39 member 11)
- PPIB (peptidylprolyl isomerase B)
- AKAP13 (A-kinase anchoring protein 13)
- RPS15 (ribosomal protein S15)
- NRG1 (neuregulin 1)
- PDIA3 (protein disulfide isomerase family A member 3)
- MDM4 (MDM4 regulator of p53)
- RPS13 (ribosomal protein S13)
- PTPRM (protein tyrosine phosphatase receptor type M)
- C1orf21 (chromosome 1 open reading frame 21)
- ARHGAP32 (Rho GTPase activating protein 32)
- PRKCE (protein kinase C epsilon)
- HIP1 (huntingtin interacting protein 1)
- GLI3 (GLI family zinc finger 3)
- PAFAH1B1 (platelet activating factor acetylhydrolase 1b regulatory subunit 1)
- ZRANB3 (zinc finger RANBP2-type containing 3)
- MACF1 (microtubule actin crosslinking factor 1)
- FUS (FUS DNA/RNA binding protein)
- PRKAR1A (protein kinase cAMP-dependent type I regulatory subunit alpha)
- MMP16 (matrix metallopeptidase 16)
- PDS5A (PDS5 cohesin associated factor A)
- LINGO2 (leucine rich repeat and Ig domain containing 2)
- UBE2H (ubiquitin conjugating enzyme E2 H)
- CAMK1D (calcium/calmodulin dependent protein kinase ID)
- PABPC1 (poly(A) binding protein cytoplasmic 1)
- KTN1 (kinectin 1)
- ROBO2 (roundabout guidance receptor 2)
- MAP4K3 (mitogen-activated protein kinase kinase kinase kinase 3)
- CTNNA1 (catenin alpha 1)
- ITGA2 (integrin subunit alpha 2)
- DPH6 (diphthamine biosynthesis 6)
- PRMT2 (protein arginine methyltransferase 2)
- NPAS3 (neuronal PAS domain protein 3)
- KCNIP4 (potassium voltage-gated channel interacting protein 4)
- IGF2BP2 (insulin like growth factor 2 mRNA binding protein 2)
- PCCA (propionyl-CoA carboxylase subunit alpha)
- RBM6 (RNA binding motif protein 6)
- CREB3L2 (cAMP responsive element binding protein 3 like 2)
- TRIM24 (tripartite motif containing 24)
- MDM2 (MDM2 proto-oncogene)
- PARD3 (par-3 family cell polarity regulator)
- MTHFD1L (methylenetetrahydrofolate dehydrogenase (NADP+ dependent) 1 like)
- COL4A1 (collagen type IV alpha 1 chain)
- PACSIN2 (protein kinase C and casein kinase substrate in neurons 2)
- AHR (aryl hydrocarbon receptor)
- CCDC93 (CCC complex scaffolding subunit CCDC93)
- KPNA4 (karyopherin subunit alpha 4)
- EPS8 (EGFR pathway substrate 8, signaling adaptor)
- UNC5C (unc-5 netrin receptor C)

Gene list: Diammonium Glycyrrhizinate_CHP-212
Diammonium Glycyrrhizinate perturbation in CHP-212 cell line (Tahoe Therapeutics)
